Gene set: CRCGN015_MCF10A_48H:B18
Species: Homo sapiens
Database: Harmonizome dataset Carcinogenome Chemical Perturbation Carcinogenicity Signatures
Description: beta-naphthoflavone 11.11 um perturbation at 48 h in MCF10A (Carcinogenome)
Set type: small molecule perturbation
Association: gene-small molecule perturbation associations by differential expression of gene following small molecule perturbation
Measurement: gene expression by L1000 assay

Increased expression (8):
HMOX1, TIPARP, IER3, CCNA1, IGHMBP2, SDHA, TXNRD1, ELAC2

Decreased expression (7):
VIM ANXA3 PSMD10 KRT7 RAB4A TNFRSF21 OAT
